# GSE115328_6_v_2_lenalidomide_human

Organism: Homo sapiens
Source: Harmonizome dataset RummaGEO Drug Perturbation Signatures
Set type: drug perturbation
Association: gene-drug perturbation associations by differential expression of gene following drug perturbation
Measurement: gene expression by RNA-seq

osucll dmso 0 5h rep timepoint (h) 5 dose (micromolar) osu cll cell line vs osucll len 1 24h rep timepoint (h) 24 dose (micromolar) osu cll cell line (RummaGEO, )

Increased expression (7):
SV2A NMNAT2 SALL2 PECAM1 PRTFDC1 PARP9 NIPSNAP3B

Study: GSE115328
Link: https://rummageo.com/term-search?q=GSE115328
